Gene list: Bisoprolol (hemifumarate)_COLO 205
Species: Homo sapiens
Database: Harmonizome dataset Tahoe Therapeutics Tahoe 100M Perturbation Atlas
Description: Bisoprolol (hemifumarate) perturbation in COLO 205 cell line (Tahoe Therapeutics)
Set type: drug perturbation
Association: gene-drug perturbation associations by differential expression of gene following drug perturbation
Measurement: gene expression by RNA-seq

Increased expression (100):
CHST11, EPSTI1, BTBD9, SNTB1, PARP14, RABGAP1L, TXNIP, ZMYND8, B4GALT5, LCN2, RUNX1, H1-0, NKD1, ATP11A, SP100, RNF213, EPHB2, TSHZ2, ATXN1, TMEM62, NCKAP5, NRIP1, MAP7, FOXP1, MX2,
IFIT3, LRCH1, XAF1, RNF43, PARP4, SPATA13, LYZ, PAN3, PTBP3, IGF1R, ABCA1, PRKCA, SPATS2L, N4BP2L2, CTNND1, MAN1A1, STK24, ARHGAP26, GMDS, SLC12A2, AGAP1, TRIO, RAD51B, DNAJC15, NF1,
PMP22, PATJ, ZDHHC20, ADAR, PLCB1, CD46, OARD1, UBR2, RHOBTB3, IFIT2, IFNGR1, MYO10, MED13L, CPEB4, FMN1, TRERF1, GSK3B, HUWE1, ITGA1, LPP, ARHGAP32, SREBF2, DDX17, CDC42SE2, RIGI,
TBL1XR1, RERE, PRELID2, CTNNA1, MED13, KIAA1217, CD2AP, APP, UBAC2, ITGA6, VCL, MAP3K5, MSI2, MAP3K1, ACTN4, SSH2, ZMYM2, HDAC4, EHBP1, MACF1, NFAT5, PTK2, DOCK1, NCOR1, SYT1

Decreased expression (100):
LMO7 EGR1 AREG ANXA2 FOS EZR SEC31A RAB7A B2M NDRG1 GAPDH EPS8 ERN1 ERBIN INTS6 CYP3A5 IGFBP3 EFNB2 SQSTM1 FOSB MT2A ERO1A MYO1E CSTB CLDN4
CXCL8 FTL CCNL1 MACC1 SERPINB1 SEC24A ARIH1 HM13 SPAG9 TTC3 ARF4 MCL1 ANXA1 PERP NEDD9 BLZF1 LOC102724023 HKDC1 PHLDA1 ADM GOLGA4 TMSB10 AKAP9 ITPKC P4HB
ZSWIM6 SDCBP FTH1 NABP1 POLR2A RPS3 SPDYA DDIT3 BAIAP2L1 GFPT1 JUN IRF1 ATP1B1 TJP1 UGDH RABGEF1 ENO2 MCTP1 CDHR2 POTEF VIM ZNF165 PPP1R15A MORF4L2 RPLP1
RND3 CALU SLC38A1 RPL37A ANKHD1 LMNA ACTG1 GK DNAJC3 TNFRSF10B RAB5A KDM5B RPL34 EIF1 PRSS22 RPS6 KRT23 LDHA HMGCS1 HSPA9 CYSTM1 HSP90AA1 KIF16B GULP1 TMPRSS4
